Gene list: A549 SRT3025 HCL 10NM 72H
Species: Homo sapiens
Database: Enrichr library Sciplex Drug Perturbation Signatures 2025
Set type: genes differentially expressed after treatment with a drug or compound
Resource: https://jaspar.elixir.no/

Up-regulated or higher (499):
INVS, PAPPA, CSGALNACT1, PCSK6, SKIL, GPRC5A, LCORL, OSBPL9, PCCA, AHI1, ASCC3, CA12, CYB5B, MTERF4, ALDH3B1, PIGL, POGZ, PTK2, PABPC1, HMGCS1, JAK2, CUL3, EIF4G3, ASPSCR1, ERICH1,
TMEM127, NUAK2, MAML3, RAB3B, BHLHE40, INO80D, DNAH5, SAR1A, IL6ST, GFPT1, PDIA3, CD55, FILIP1, RPS21, SLC23A1, SVIL, SEPTIN6, BMPR1B, NR5A2, ITGAV, CMC1, ASAP2, SMC6, LARP1B, EPC1,
PSD3, HKDC1, GALM, YWHAZ, H6PD, EEPD1, MITF, COL4A5, NCOA2, RHEB, RAB1A, CD99L2, ADNP, ENTPD5, WASF2, UNC13B, KDM4C, UBE2H, RIN2, IP6K2, NR4A1, TNFSF15, ARSD, SETD5, SRSF4,
GIGYF2, CTSL, DIAPH2, DNAAF9, MCU, SMOX, HM13, MSI2, NR2C2, ITGA2, DENND5A, ALCAM, CDH17, CYP24A1, EDEM3, WDR35, EML4, CAMKMT, NR4A3, PDXDC1, ETV6, PRKD2, JUN, ABL2, PTPRS,
DNAJC22, LRRK1, TXNDC15, TSPAN14, CLINT1, WSB1, XIAP, SLC44A1, AKAP13, SCAMP1, PCDH9, TANK, EGR1, TRPC4AP, PRKCSH, PTPRA, USP32, LMCD1, FAF2, FBXW8, SP3, ANK3, FBXL20, PTGR1, ACOT9,
RAB6A, EPS8, EXT1, CASP9, SYAP1, RAP1B, CEACAM1, PON2, NR4A2, THSD4, PIKFYVE, GMDS, TMEM184C, RAB3GAP1, PIK3CB, KLHL5, NOSTRIN, UBR1, PAIP2, FAM168B, CAMK1D, MFHAS1, RFX7, CP, PARD3B,
DOCK1, PRKCA, MLPH, LPGAT1, GATAD2B, PALLD, NR1D2, BICC1, PDE8A, PCED1B, RNF138, WASHC4, NFAT5, TNFRSF10B, PDE4D, BAIAP2L1, FA2H, JADE2, MTHFD1L, DMXL2, CAPN2, PPARA, TTC28, LGR4, CSTPP1,
CHD9, CNTNAP3B, ARHGAP26, ETFA, BCAS3, CREB1, PPP1R12B, DCBLD2, HGSNAT, PTPN12, PTBP3, PITPNA, ARF4, ERBB3, TMC5, SLC7A11, LRMDA, TARBP1, FOSL1, FGL1, LOC102724023, FNDC3B, FUBP3, CLOCK, RGS17,
AKT3, PER2, KMT5B, RASEF, TCP11L1, KIF13B, ATOSA, FOXO1, RAB2A, MECP2, NCOA1, KIFC3, SLC35F3, ADAMTS10, ZDHHC20, EVI5, PTPRM, TFPI, RPS7, MAP3K14, EVA1C, NEDD9, AUTS2, PLCB4, COQ10B,
EMC4, PAWR, SMOC1, RALGPS2, SSR1, LDAH, GAA, QKI, MPZL1, TOR1AIP1, TRPC1, ABCC3, RBM39, ERRFI1, SLC30A5, KIAA1958, SUMF1, SLC2A3, CCNT2, USP34, NEDD4, ACOT7, MTHFD2, ELOVL5, PDPR,
MUC5B, PLAAT3, NGLY1, USP3, GPRIN3, CCNT1, FAU, PHLDB2, RBM3, ALS2, SLC25A2, RBBP6, IKBIP, CAMK2N1, SIL1, ERC2, TRAP1, CPM, FNBP4, ALPK2, TACC2, VASP, ELL2, TGFBR2, MNAT1,
SPINT2, IGF2BP2, FN1, GINM1, EHBP1, NUP98, PHF21A, CPLANE1, PLAUR, FOSL2, FSTL4, TPM4, AP2B1, PMEPA1, PRKAA1, GALK2, HNRNPL, GOLGA4, DSCAM, STAT6, RNF19A, C1D, MBNL1, TMCC1, CHGB,
ITFG2, STXBP1, MIA3, MDM2, TM9SF2, ABHD2, EIF2A, HIP1, ST8SIA4, ZSWIM5, CYP3A5, DLGAP3, RPL13A, ANKRD28, SLC25A43, AP3D1, FARS2, USP48, LINGO2, GRAMD1A, CACNA1D, GPATCH2, TP63, IGFBP3, TBC1D8,
PRAG1, TTC39B, SNX6, LRRFIP1, MYO9A, USP36, TIPARP, DUSP5, PDS5A, RASAL2, YEATS2, FGB, LONP2, CCDC91, RPS6, SSH1, EIF4A1, ITGB4, RAPH1, AXL, RAB3GAP2, ATP2A2, GPR157, ZNF217, USP53,
ERMP1, MON2, FGG, TC2N, SLC38A2, PLEKHA5, TSEN2, METTL16, DCAF6, RETREG3, CDK19, EZR, TTC17, GOLGA3, MTUS1, SNRPD2, ASH1L, ATXN2, RPL28, RALY, PACS1, AKAP12, RRM2B, CACNA2D1, MICU1,
PLD5, TENM3, FCHSD2, TRERF1, ZBTB20, TBC1D22A, EPB41L5, PPP6R2, LRP10, AREL1, PRKN, ITGA3, MYADM, RFX2, NECTIN2, AK1, WDFY3, BTBD9, RBMS2, FAM114A1, IGF1R, TGFBI, UNK, TPM1, SESTD1,
SEC23A, EIF4B, NAALADL2, TMEM165, ANAPC7, STK39, MAPK6, ST6GAL2, FAM177A1, LTBP1, SEC31A, AGAP1, MGLL, ALDH18A1, B4GALT1, RC3H2, SFSWAP, FBXO28, PDLIM1, MIDEAS, PTTG1IP, AGR2, TPT1, FYCO1, DIP2B,
TMTC2, CDR2, ERC1, NRG1, ITGB5, GGA2, DENND1A, ATXN7L1, LDLRAD4, KIF3B, FBXO11, OPHN1, PTPRJ, DCTN4, LRRFIP2, CACNG8, RUFY2, PTPRK, RPS8, FHIT, TSG101, NCOA6, HDLBP, PDLIM5, THSD7A,
PLEKHG2, ATXN1, XPR1, USP25, CASK, PTPRF, STXBP5, KANSL3, HOMER2, SMIM14, SLC22A3, PCMTD1, RIOK3, MUC5AC, SLC20A1, IBTK, AFDN, PPP2CB, ARL5B, RPS23, AFF4, SMARCC1, IRS2, BCAS1, CDC42BPA,
RHPN2, GPCPD1, TACC1, RPAP2, RIPK1, ARHGEF28, NUDT5, IQGAP2, TTC3, LGALS3BP, COP1, ALG8, DNPEP, RPL15, GULP1, NUFIP2, HACL2, PDE7A, PGRMC2, STAT1, HEATR5A, LIMCH1, SLC12A2, NOP53

Down-regulated or lower (500):
ABCC1, ABCC2, ABCC5, ABI2, ABR, ACACA, ACBD6, ACLY, ACOD1, ACTG1, ACTN4, ADAM10, ADAM9, ADAR, ADCY9, ADGRG6, AFG2A, AGPAT5, AHCY, AHCYL1, AKAP11, AKR1B1, AKR1B10, AKR1C1, AKR1C2,
AKR1C3, ALDH3A1, AMOTL1, ANKRD11, ANKRD17, ANP32A, ANXA1, ANXA2, ANXA4, AP1S3, AP2A2, APRT, ARHGAP11B, ARHGAP24, ARHGAP5, ASAP1, ASPH, ASPM, ATAD2, ATAD5, ATP1B1, ATP2B1, ATP5F1C, ATRX, AUP1,
B4GALT5, BABAM2, BAZ1A, BAZ1B, BAZ2A, BICD1, BLM, BLMH, BLVRB, BMPR1A, BOD1L1, BRCA1, BRCA2, BRI3BP, BRIP1, BSG, BZW2, CADM2, CAPRIN1, CCAR1, CCDC88A, CCND1, CCND3, CCNY, CCT4,
CD109, CDC27, CEACAM6, CELF1, CENPF, CENPK, CENPP, CEP170, CEP89, CHD4, CLASP1, CLDN2, CLIP1, CLPTM1, CLTC, CLU, CMIP, CNOT4, COG4, COL27A1, COPE, COX4I1, COX8A, CPLX2, CPT1A,
CSTF3, CTBP2, CTSD, CUL1, CUX1, CXXC1, CYBA, CYRIB, DCDC2, DENND5B, DHDDS, DIAPH3, DICER1, DIS3L, DKC1, DLG1, DLG5, DLGAP5, DNA2, DNAJC11, DNAJC5, DNMT1, DPY19L1, DPY19L3, DSG2,
DSN1, DTNB, DYNC1H1, E2F3, ECT2, EDF1, EEIG1, EGFR, EGLN1, EIF2B3, EIF3A, EIF4G1, EIF4G2, EIF5AL1, ELOVL1, ENO1, EPB41, EPB41L1, EPB41L4A, EPHX1, EREG, ERGIC1, EXOC4, EXOC6B, FADS2,
FAM168A, FAM222B, FANCA, FANCI, FASN, FAT1, FKBP5, FLNA, FRMD4A, FTH1, FTL, FTO, GALNT10, GAPDH, GATAD2A, GCLC, GCN1, GDE1, GFOD2, GLI2, GMPS, GNPDA1, GPC6, GPR135, GPX2,
GRAMD1B, GRB2, H4C3, HACD2, HACD3, HECTD1, HIBADH, HIPK2, HNRNPC, HNRNPU, HNRNPUL1, HP1BP3, HSD17B12, HSP90AA1, HSP90AB1, HSP90B1, HSPD1, HUWE1, IDE, IGFBP6, ILF2, IMMP2L, IPO9, IQGAP1, JMJD1C,
JMJD8, JUP, KANSL1, KATNBL1, KCTD20, KDM3B, KIF11, KIF14, KIF18B, KIF23, KIF2A, KIF4A, KMT2A, KMT2E, KNL1, KNTC1, KPNB1, KRT18, KRT7, KRT8, KRT81, KTN1, KYNU, LAMC1, LBR,
LITAF, LMTK2, LPP, LRIF1, LRP6, MAML2, MAP1B, MAP3K13, MAP3K2, MAP7, MARK3, MCM10, MCM4, MED13, MEGF9, MELK, MGAT5, MGST1, MIB1, MKI67, MKLN1, MLEC, MLLT10, MLLT3, MPP3,
MPRIP, MRPS35, MUSK, MVP, MYDGF, MYO10, MYO1B, MYO1E, MYOF, N4BP2L2, NCAPD2, NCEH1, NCKAP1, NCOA3, NDUFS1, NEDD4L, NFIB, NLN, NME1, NPAS2, NPM1, NPTN, NQO1, NQO2, NRBP1,
NRCAM, NRIP1, NSMCE2, NUP214, NUP93, NUSAP1, OAZ1, OPA3, OSBPL10, OSGIN2, PAFAH1B1, PARPBP, PARVB, PBX1, PCYOX1, PDE10A, PDE4B, PDE7B, PDIA6, PDSS1, PEAK1, PEX14, PFDN5, PFN1, PGAP1,
PHB2, PHGDH, PIR, PKM, PKN2, PLEC, PLEKHA6, PLIN3, PLXNB2, PNISR, POTEF, PPM1H, PPP1R12A, PPP1R9A, PPP2R5C, PPT1, PRC1, PRDX1, PRKDC, PROCR, PRPF8, PRR11, PRRC2B, PRRC2C, PSMA1,
PSMA4, PSMD4, PTBP1, PTGES3, PTMS, QSER1, R3HDM1, R3HDM2, RAB10, RABEP1, RABGAP1L, RAD51B, RBM28, RBM6, REPS1, REV3L, RHOT1, RNASE3, RNF103-CHMP3, RNF169, RNF213, RNF43, ROBO1, ROCK2, RPL12,
RPL19, RPL23A, RPL29, RPL3, RPL30, RPL37A, RPLP1, RPRD2, RPS19, RPS6KB1, RRAS2, RSPO3, RSRC1, RSRC2, RTN3, RTN4, S100A4, S100A6, SAMD8, SCARB1, SCD, SDC1, SEC61A1, SEMA3C, SEPTIN9,
SERPINE1, SETD2, SGCD, SHANK2, SIPA1L3, SKAP2, SKIC3, SLA2, SLC25A13, SLC2A1, SLC3A2, SLC71A2, SLC7A5, SLMAP, SLTM, SMAD3, SMC4, SMC5, SMG1, SMG6, SMG7, SNRPB, SNX1, SON, SOS2,
SPATS2, SPOP, SPRED2, SPSB1, SPTBN1, SQSTM1, SRSF10, SSH2, ST7L, STAT3, STIL, STRBP, SUCLG2, SULF2, SUPT16H, SUPT6H, SURF4, SYBU, SYT1, TACC3, TAF15, TALDO1, TBL1XR1, TCF12, TCF7L2,
TFDP2, TFG, TGFB2, TGIF1, TGOLN2, THRAP3, TIMM50, TK1, TLK1, TLN2, TM4SF20, TMBIM6, TMEM123, TMOD3, TMPO, TNS3, TOP2A, TOPBP1, TP53, TPI1, TPR, TPX2, TRAF3, TRAPPC10, TRAPPC9,
TRIM28, TRIM37, TRIP12, TUBA1B, TUBB, TXNRD1, UBA2, UBAP2, UBB, UBC, UBE2O, UBL4A, UBR5, UBXN2A, UCK2, UGDH, UIMC1, USP14, USP8, USP9X, UTP20, UVRAG, VCP, VDAC2, VPS13B,
VPS13C, VPS72, VTI1A, WAC, WAPL, WDR62, WNK1, WWOX, XPO1, XPO5, XRCC2, XRCC5, YIPF5, YWHAB, YWHAE, ZBTB38, ZC3HAV1, ZCCHC7, ZFAND3, ZFR, ZMYND8, ZNF124, ZNF562, ZNF609, ZZEF1
